CPC004 HCC515 24H-nbqx disodium salt-10.0
Homo sapiens, Enrichr library LINCS L1000 Chem Pert

Set type: genes differentially expressed after treatment with a drug or compound
Resource: https://clue.io/

Up-regulated or higher (78):
DBI CRBN ZWINT PPP2R5D AOX1 H2BC4 TBC1D1 CPSF4 INTS9 MARS1 C1QA PRPF18 CPD PNP TXNRD1 RAD50 YME1L1 GCLC DSN1 ZNF768 SNX11 MYCBP2 NPR3 BCL7C CEP76
NSDHL CASP8 KCNJ12 DYNC1LI2 NQO2 TANK ACTL7A NEBL SOX11 ESR1 NPR2 MYO1F PGAM1 HNRNPH2 ARHGAP19 TJAP1 PLXNA1 NFYA ABHD6 BAG3 ASPN KLHL9 ORC1 CREB1 POU4F2
C2CD5 GALNT10 ARHGAP22 SERPINB13 ALOX5AP IPO7 ABCA4 POU4F3 ABCB6 ARID4B LETM1 ZWILCH TAF1A HTR5A PPP1R14B TCTN1 IGHM SOS2 KLHL35 DYSF INF2 PSORS1C2 OGT NCR1 RPS6KB1
CCND2 RPL18 CCKAR

Down-regulated or lower (45):
- ACSL5 (acyl-CoA synthetase long chain family member 5)
- ADAM18 (ADAM metallopeptidase domain 18)
- ANKRD12 (ankyrin repeat domain 12)
- AP3S2 (adaptor related protein complex 3 subunit sigma 2)
- ARFRP1 (ARF related protein 1)
- ARL2BP (ARF like GTPase 2 binding protein)
- ATP2B1 (ATPase plasma membrane Ca2+ transporting 1)
- BABAM2 (BRISC and BRCA1 A complex member 2)
- BCAT1 (branched chain amino acid transaminase 1)
- CAPRIN1 (cell cycle associated protein 1)
- CASKIN2 (CASK interacting protein 2)
- CASP10 (caspase 10)
- CBLB (Cbl proto-oncogene B)
- CCDC33 (coiled-coil domain containing 33)
- CCDC40 (coiled-coil domain 40 molecular ruler complex subunit)
- CD81 (CD81 molecule)
- CLN3 (CLN3 lysosomal/endosomal transmembrane protein, battenin)
- CTDP1 (CTD phosphatase 1)
- DAPK2 (death associated protein kinase 2)
- DCPS (decapping enzyme, scavenger)
- DMP1 (dentin matrix acidic phosphoprotein 1)
- DNAAF2 (dynein axonemal assembly factor 2)
- DPYD (dihydropyrimidine dehydrogenase)
- DRD1 (dopamine receptor D1)
- EDNRB (endothelin receptor type B)
- EML3 (EMAP like 3)
- EP300 (EP300 lysine acetyltransferase)
- EXO5 (exonuclease 5)
- F11R (F11 receptor)
- FAM120A (family with sequence similarity 120 member A)
- GNA15 (G protein subunit alpha 15)
- GOLGB1 (golgin B1)
- GOLM1 (golgi membrane protein 1)
- HLF (HLF transcription factor, PAR bZIP family member)
- HLTF (helicase like transcription factor)
- HSD17B12 (hydroxysteroid 17-beta dehydrogenase 12)
- PPIG (peptidylprolyl isomerase G)
- RBFOX1 (RNA binding fox-1 homolog 1)
- SMC3 (structural maintenance of chromosomes 3)
- ZNF232 (zinc finger protein 232)
- ZNF83 (zinc finger protein 83)
- ZNF862 (zinc finger protein 862)
- ZNF91 (zinc finger protein 91)
- ZSCAN12 (zinc finger and SCAN domain containing 12)
- ZYX (zyxin)
